Set: CEL
Organism: Homo sapiens
Source: Harmonizome dataset LINCS L1000 CMAP CRISPR Knockout Consensus Signatures
Set type: gene perturbation
Association: gene-gene associations by differential expression of gene A following perturbation of gene B
Measurement: gene expression by L1000 assay
carboxyl ester lipase. The protein encoded by this gene is a glycoprotein secreted from the pancreas into the digestive tract and from the lactating mammary gland into human milk. The physiological role of this protein is in cholesterol and lipid-soluble vitamin ester hydrolysis and absorption. This encoded protein promotes large chylomicron production in the intestine. Also its presence in plasma suggests its interactions with cholesterol and oxidized lipoproteins to modulate the progression of atherosclerosis. In pancreatic tumoral cells, this encoded protein is thought to be sequestrated within the Golgi compartment and is probably not secreted. This gene contains a variable number of tandem repeat (VNTR) polymorphism in the coding region that may influence the function of the encoded protein. [provided by RefSeq, Jul 2008] (NCBI Entrez Gene Database, 1056)
Link: https://ncbi.nlm.nih.gov/gene/1056

Increased expression (231):
CHP1, MT1E, RB1, GNAS, HSPB1, ADM, CA2, MAGEA3, MT1H, MT1F, MT1X, LTF, CXCL12, MT1G, ACKR3, HSPA1A, MT1HL1, SERPINA3, PI3, OXTR, ASS1, EIF5A, LGALS13, SCGB2A2, KRT14,
CRABP2, XIC, HK2, SLPI, CARMIL1, OPHN1, NRN1, PFKFB3, FABP7, IFIT1, CRABP1, FAIM, LGALS3BP, SSBP2, MT2A, ECM1, ZYX, S100A7, CLTB, ISG20, PADI2, FCGBP, PLK2, IFI27, CX3CR1,
TPM2, KLF6, TMT1A, PLAAT3, SLC4A4, ZFHX4, GABRP, PUF60, MEF2C, INSR, CD81, MAGEA12, RCAN1, KCNJ16, SPRR3, MX1, SFRP1, CCL20, ANPEP, GBP2, FGF9, GPM6B, PEG3, CHD7, NRCAM,
WDR7, CXCL2, BST2, MVP, MT1M, DEFB1, CFB, SERPINA1, ABLIM1, ISG15, S100A8, TRAF3IP2, IFI44L, NEAT1, FHL1, ADGRE5, IFI44, LIMCH1, LGALS4, SLC2A5, TFF1, SCD5, KLF2, MDK, CRYAB,
LY6E, AK4, PROM1, GSTA1, ATF3, WARS1, SLC16A2, ZIC1, CD14, CFI, TAF10, RND3, AKR1B10, ISL1, S100A9, ANXA1, PTHLH, ARPC1B, OASL, ACAA1, PITX3, LASP1, IER2, BAMBI, TPD52,
ISLR, BMP2, ALDH1A3, SERPINA5, PLIN2, HILPDA, MSX1, DDX21, MBNL2, EEF1A2, MX2, KLHL41, NPY, CX3CL1, EIF4EBP1, COL16A1, COX4I1, MFAP5, IRF7, SERPINB5, PEG10, PBX3, COL6A1, CLU, DLK1,
BHLHE41, KRT18, FKBP11, MAB21L1, PSMA7, WDR1, BFAR, BBOX1, SCGB2A1, NTRK2, RGS5, DST, GAB2, ZBTB35, SCGB1D2, EDN3, STOM, IRF1, ALB, ABHD2, COG7, STK10, STMN2, HSPH1, GSTK1,
GRAMD2B, MYH10, ZEB2, PDE8B, KLF7, TIMM17B, MKNK2, SLC2A10, SRPX2, RNPS1, RTN2, LY6D, PLEKHJ1, CARD10, ACTC1, CDH1, CLDN8, MEG3, NNMT, KLK6, GAL, KRT6A, SLCO1B3, OAS2, TOX,
TMEM176B, MLPH, PRSS16, KIF5C, AUTS2, RUNX1, PLP1, POU2AF1, C9, SPRR1B, CORO1A, UGT2B28, SPATS2L, ITM2C, PXDN, ADA, MARCKS, FXYD3, CYP27B1, TNFSF10, GLIPR1, FNDC3B, LYPD1, HSP90AA1, TWIST1,
IGF1, SSR3, MET, TRIM36, NCOR2, THBS2

Decreased expression (218):
CEL, MAP7, RPS4Y1, HS2ST1, PPP3CA, DEGS1, TPSAB1, TLCD3A, PCP4, RAPSN, CSTA, TFRC, APOD, SQLE, GPNMB, TM7SF2, SC5D, AMH, CD36, HOPX, ADO, FGFR3, RDH11, SGMS1, GSTM3,
LYZ, ALDH1A1, ALCAM, ABCC4, SFTPA2, BEX1, AKR1C3, CLGN, SLC30A1, NFATC3, RAMP1, TOB1, CPA3, LGR5, PDGFC, GNG11, CAV1, QPCT, AKR7A2, ENC1, CPVL, NIBAN1, KYNU, TOX3, RAB32,
NOTCH2, GATM, S100A4, HMGCS1, TBL1X, TSPO, GNAI1, ROBO1, CRISP3, AGR2, HBD, MICAL2, RNASE1, PLD3, PSPH, ACSL1, ZBTB18, PPP1R3C, HOXB2, SPP1, NPY1R, HBB, TMEM158, RTN3, SFTPB,
PRDX4, AKR1C1, COCH, KLK2, FBP1, SPARCL1, POLR2L, CCL13, TIMM9, SKIC2, SMYD3, CD52, NRGN, PRKAR1A, FADS1, MTCL1, PRKACB, RACGAP1, ALDH3A2, TXNIP, CCDC92, ZFP36L1, CD46, ABHD4, GOLT1B,
MYBL1, KLK3, MGAT2, LGR4, COMMD8, CD99, AHSP, COMP, CDC42EP3, DNAJC12, TSPAN13, CYP51A1, MGAM, SPOCK1, GUCY2C, SCGB1A1, NQO1, P4HTM, EAPP, TMEM14B, ITGAE, LCN2, SPTSSA, AKR1B1, RNF43,
SCD, FDPS, CD48, LTB, ABHD6, SLC26A2, TUBA1A, EPHX1, DEFA4, RPA1, HSD17B12, ANOS1, SH3BGRL, MAD2L1, PF4, FCGR2B, LDOC1, BID, MFHAS1, PPA2, CHAC1, ACKR1, PPBP, UBB, ADIRF,
SLCO3A1, FABP4, H2AC25, SKIC8, CLC, SLC47A1, CTBP2, LGALS3, SLC38A6, LY96, NINJ2, FASN, NDUFB5, LSS, TCIM, NVL, PLA2G7, PMP22, CA4, AMACR, TNFAIP6, HOXB6, ITGA2B, MMP9, PID1,
DEPTOR, SEC23A, TMEM106C, DHCR24, CXCL9, RNF130, NPM3, AKR1C2, FGFR1, BMI1, SUCO, EXPH5, LTA4H, ADGRG6, CXCR4, CPB1, FGFR2, SFTPC, ABCB6, PTGS2, MREG, ACTL6A, AQP3, HDC, EML3,
GSTO1, PLCB1, CYB5A, SLC37A4, ST18, AHR, ELOVL5, NBPF10, FEZ1, PCSK1, PLAT, KLK11, GRB7, MAOA, SELENOF, ELOVL4, INPP5A, ACSL3
